Organism: Homo sapiens
Source: Harmonizome dataset Tahoe Therapeutics Tahoe 100M Perturbation Atlas
Set type: drug perturbation
Association: gene-drug perturbation associations by differential expression of gene following drug perturbation
Measurement: gene expression by RNA-seq

Increased expression (100):
AKAP12, DCBLD2, ABCA1, FBN1, TRIO, LOXL2, LOX, SPTBN1, COL8A1, FNDC3B, DLG1, IQGAP1, HSPA5, OGA, MYOF, P4HA1, COL5A2, KCNMA1, ELL2, COL3A1, FLNB, TNIP1, APP, DST, UBC,
AHNAK, ANXA2, SBF2, HSP90B1, RUNX1, AUTS2, ITGB1, PLOD2, ERRFI1, GPC6, SOD2, KLF7, UAP1, SLC5A3, STAT1, AKT3, KDM3A, MYH9, MAP4, THBS2, TNFRSF10B, CANX, LDHA, COL1A2, MB21D2,
NAP1L1, CD44, ZEB1, XPO1, CRIM1, SH3BP5, SPAG9, ATP13A3, LAMC1, MXI1, DPYSL3, NR3C1, OPTN, MBNL2, PICALM, SQSTM1, EGLN1, STC1, SEPTIN9, HSP90AB1, BNIP3L, HELZ, NHS, YEATS2, PSD3,
RAI14, SFTPA2, PGK1, CALM2, SERPINE2, ADM, ESYT2, IFIT3, PPP2R2A, TFPI, GOLGA4, DCAF6, SLC22A23, ARRDC3, AFF4, HNRNPU, YWHAQ, PLAT, CYLD, P4HA2, SLC8A1, SOX9, HIP1, LAMB1, SPTAN1

Decreased expression (100):
VIM TMSB10 SPARC SUCNR1 ADAMTS6 CDH13 RPL35A S100A10 RPL37A TPT1 LMNA DIRAS3 RPS8 ACTG1 S100A6 FTL CSTB IFITM3 RPLP2 RPLP1 RPL23 MT2A RPL28 P4HB PFN1
RPL31 ISG15 TIMP2 ABI3BP S100A11 RPS19 SEC61G RPL9 RPS23 RPS27 POTEF RABGEF1 RPS27A IFI6 INTS6 PTMA RPS13 SLC39A11 SCD PEA15 HLA-B SLC38A2 PBX3 COX4I1 HS3ST3A1
FN1 RPL37 RPS17 TBCA RPS24 RPS12 SORBS2 RACK1 KRT81 RPL36 RPL26 RPL19 PLXNA2 FLT1 RPS11 RPS15 HLA-C KCNQ5 RPS21 CYB5R3 HM13 RPS6 IL1RAPL1 CD81 RPS14
RPS16 EFNA5 RPS29 NOG CDPF1 TMEM158 RPS25 EIF5B UQCRB TUBB4B SLC38A1 LGALS1 IFI27 RPL34 SLCO1B3-SLCO1B7 RPL27 CCND1 PDCD5 PPDPF FEZ2 ADAM32 ENO2 COXFA4 BICD1 CHCHD2

Gene set: Fingolimod (hydrochloride)_A-172
Fingolimod (hydrochloride) perturbation in A-172 cell line (Tahoe Therapeutics)
